Organism: Homo sapiens
Source: Harmonizome dataset NIBR DRUG-seq U2OS MoA Box Gene Expression Profiles
Set type: drug perturbation
Association: gene-drug perturbation associations by differential expression of gene following drug perturbation
Measurement: gene expression by RNA-seq

Increased expression (6):
TZMP1 ZNF438 TMEM258 CCDC146 RBP1 HDAC5

Decreased expression (1339):
AIMP1, UNC119B, RHEB, FRMD8, USP39, HMGB3, SNX2, FAM107B, ARL8A, RBBP7, VPS51, SRP54, RPAP1, HERPUD1, HAT1, YRDC, MAGOHB, DKC1, MRFAP1L1, CMAS, CREBBP, IL13RA1, MRPS10, AEBP1, FKBP9,
KCNN4, GLG1, GRPEL1, COG5, ARID1A, HAUS8, PITPNA, FOXD1, ISCA2, RSRC2, CREG1, TXNDC9, ZSCAN18, TMEM185B, CTSC, UBQLN1, ZMYM3, RAB22A, CSTF1, COL1A1, GNL1, PPARA, TCF7L1, PPHLN1, CDC42EP3,
CREB3L4, IFT57, IMMT, CYSTM1, MYH10, TNPO2, SSR1, DIS3L, NOTCH2NLC, FGFR1, PDIA6, EID1, SFMBT1, REEP3, MPC1, PALLD, COL4A1, ZXDB, TMEM123, SLC7A6OS, SNN, CDH13, MELK, PIM3, MRPS6,
PYURF, UBE2G2, SRSF6, DNAJA2, RUSC1, CALCOCO2, MTERF4, EAPP, NUDT4, SELENOF, EPB41L1, UBE2V2, TMEM248, FMC1-LUC7L2, POLR2B, ABCF1, NAGA, TTC31, C9orf85, MCCC2, BCL2L13, TEAD3, REPS1, GLI2, PNPO,
CAMK2N1, DHX16, GRSF1, SNAP29, ZNF74, PIGH, NCS1, KCMF1, CEP57, C8orf76, COL16A1, MCM10, ATXN7L3, GTF3C1, RNMT, GLT8D1, ORC5, PAPSS1, MED27, PDF, KIF11, TMEM177, THG1L, EFTUD2, LBX2,
EBNA1BP2, TPST2, PRXL2C, RAB4A, DDX27, ALS2, SEH1L, AKIRIN1, DDIT3, CENPS-CORT, FYTTD1, KAT6A, RMDN1, STAT1, KLHDC10, SERINC3, GLRX5, IRF2BP2, FBXO25, PER1, SS18L1, UBE2E1, ATP6V1E1, COPS7B, VAPB,
ZWILCH, RBM12, TMEM203, PHAX, ZNF689, YIPF5, TMED7, TMEM268, PHETA1, PRMT5, PSMD11, SUMO1, LAMP2, ZNF599, UBE3C, ZSCAN29, EXOSC10, EXO5, MCM7, PNPT1, USP24, SIL1, VMA12, ESRRA, CCNB1IP1,
C11orf58, HNRNPUL1, USP32, CIAO1, DNAJB6, SNTB2, CTPS1, ARF4, ELAC2, ZNF331, CELF1, NDUFS4, ACTR1B, ACADM, HNRNPDL, BAG2, GALNT2, ZMAT2, GLTP, KHDRBS3, GINM1, STAM2, SMIM13, RAB40C, MRPL46,
BANP, MYCBP2, NEK7, ZNF410, DDX24, ACTG1, UPF1, TUG1, TMEM165, CDK5RAP3, CCNYL1, BCL2L1, DNAJA3, UMPS, DDX3X, CLASP1, VTA1, SEC61A2, LRRC28, MTMR3, MICU1, PRDM2, SLC39A11, CATSPER1, GPS2,
CTIF, TRO, ZNF451, DCUN1D5, EIF5B, EPS8L2, DUSP12, AMZ2, KPNA3, SEZ6L2, IL17RA, ARGLU1, DNAJC11, DLST, UTP14A, UBAC1, PTCD3, SRR, SRGAP2, GTSF1, STRADA, COTL1, VCL, NR2C2AP, LUZP1,
DHRSX, CISD2, NRAS, PYCR2, RWDD2B, BLOC1S5, SRSF2, ZNF250, BCL10, WDR12, TYW2, TMEM243, EZR, PDHB, WDR20, CINP, TEAD1, IVD, OCEL1, EIF4A3, ORC4, UBR5, BCAS2, ZC3H15, GLCE,
CCDC127, PEX19, CNOT2, RAI14, ZNF654, GNAZ, HMGXB4, ARHGAP17, PPP2R5C, AASDHPPT, LARP4, NECAP2, SLC25A44, RAB4B, FBN2, SLC25A19, PRKAR1B, EIF3M, MRPS25, VPS45, TXNL4B, POLG2, UBE2V1, PI4KB, INTS9,
PLAU, SPIDR, BBC3, SNX11, SGMS1, WWP2, KRT15, ZNF268, CENPH, SLC2A8, ZRANB1, GNAI3, THTPA, CNOT10, KLF6, TMEM106C, ANP32B, ZMPSTE24, KRTAP2-3, IFNGR1, CD46, DCAF8, UBAP2L, PPFIBP1, SOAT1,
EPHB4, EME1, NONO, MTMR2, ADCK5, LZTR1, TRIM7, TAF9, ATP5PD, SLC2A6, UGGT1, PCBD1, DCTN5, DDOST, SEC31A, CSRP2, LZTS2, RIPK1, CHST14, MAGED1, MEF2A, NQO2, ADIPOR1, TBC1D16, IER2,
RCOR3, TMEM97, RSAD1, COX11, WSB2, BCAM, TRAPPC9, EIF4H, GFM2, SURF6, TPST1, FLNB, HSF2, PRPF38B, LYPLA2, PNPLA2, FBXO28, KAT5, POLR2C, AOPEP, ETV6, RAB11FIP4, NDUFAB1, HOOK3, SLC44A1,
DNAJB11, MRPL42, RPIA, SERBP1, WWC3, DCAF13, OCIAD1, INPP5K, FUNDC1, SLC12A4, TMED9, LRIG3, TMEM126B, DHRS7, CCNL1, DAD1, RFC5, INTS7, ATP6V1H, COL12A1, RTL8A, BCL11B, PHLDB2, TUT4, CCNE1,
GORASP2, NUP214, FUS, GNPTG, EPHB3, VTI1B, SARNP, ARHGEF1, COMMD3-BMI1, EIF3H, ITPKA, CPOX, TRIO, HERC2, CNIH1, STRBP, CENPV, GTPBP1, PTPN21, ZNF691, EIF2D, SMARCA5, DDIAS, MRFAP1, MACF1,
YWHAG, EIF4EBP2, VDAC1, PLEK2, POLR2A, GOSR2, PNO1, DVL2, PLXNB1, PDP2, PRKCZ, FBXL12, DCBLD1, ZFAND2A, OSGEP, SORD, HLA-B, EIF2AK2, ALG13, NDN, ASDURF, AK1, HNRNPU, VPS33B, JMJD7-PLA2G4B,
SCPEP1, PSMD7, GSR, NELFA, CEBPB, NLRX1, STT3B, HDHD5, MLXIP, RINT1, ITGA5, MED20, PROSER2, ZC3H14, BCLAF1, AK8, PTBP1, CEP95, VKORC1L1, COX10, MYT1, DZIP1, MCUR1, KNSTRN, CD164,
ATAT1, TRIM37, PXMP2, PLEKHG4, PPP2R1B, ABRAXAS1, C1QBP, ALG12, PLAGL2, TBP, CEP85, HECTD4, CCDC124, RPS6KB1, BDH1, TXNRD1, SEC22A, ACOT9, KIAA0232, SMC5, DNAJA4, MAPK1, CLEC16A, PAIP1, B3GALNT2,
FAM120B, SRSF10, RFK, ADAM12, TPRN, STOML2, EDEM1, SMOX, LANCL2, GATAD2B, MAPRE2, INO80B, LMNB2, CCNC, SEPTIN7, ATL3, CD109, ERBIN, DPYSL4, NCAPG, SYAP1, ACKR3, ACCS, PPP6R3, ZNF404,
ANKRD9, SMARCAD1, MPP7, GPSM1, AP5S1, HAGH, SUCLG2, MEX3A, PI4K2A, OGFRL1, PPIL3, TNPO1, AGAP6, SLC25A4, PHKG2, TBC1D4, RTRAF, SMIM26, PATL1, NDUFS1, USP34, COA5, RDH11, RFNG, BECN1,
VPS8, DAND5, IMMP1L, SRPK1, S100A3, NKAPD1, FSTL1, INSIG2, SNX7, SSBP2, CLIC3, SENP6, MCM8, CAPN2, TRIM26, GLO1, FAM114A1, TRAK1, EXOSC3, MKRN2, VMA22, ZMIZ1, GMFB, SEC23IP, ODF2,
RTCA, MEAF6, SFPQ, USP21, YKT6, MYC, NUP54, OTUD3, ANKFY1, GLMP, ECHDC1, GNB1, TMEM167A, YES1, PWP1, PARP2, NLE1, DENND4B, MSANTD3, ATF6, ST3GAL2, ERCC8, TCHP, PTDSS1, HSCB,
SRRM2, LRCH3, DTD1, TAF9B, MBTPS1, POLGARF, SLC35D2, AMOTL1, TMA7, ADGRA3, RBM28, TSC1, PCM1, MTFR1L, TOX4, HNRNPAB, ZNF688, PRC1, MIURF, PRPSAP2, NIT2, BRD4, DTNB, STAT2, CGB8,
BTN2A1, LAMA1, STK17A, IER5, SF1, MFN2, PIR, STRN3, CHMP5, SRD5A1, TLNRD1, ITGB5, FRMD5, THRB, FOXRED1, NAF1, BEND7, ABHD2, EPS15, URB2, RSF1, DHX9, BRD1, WRNIP1, RAVER2,
CCDC86, TCEAL4, COL18A1, MRM3, PLAC8, SLC30A3, RPS24, DCTN4, SCLT1, PRRC1, ATP5MGL, PHC1, SAAL1, CLIP4, PKN3, PDGFRB, TRIT1, ST20-MTHFS, NXPE3, GNPDA2, SPTBN1, TMED10, FAM185A, ZCCHC9, CPT2,
PBX3, PERP, SLC16A2, TTC23, ARL2BP, BTG1, MMP14, MED24, RASL10B, HNRNPA2B1, CSTF2T, XRN2, UTP23, POGZ, MINDY3, G3BP2, ST13, SLC35A4, ATP6AP2, ZBED4, LARS2, ABAT, ITGB4, GPR176, MAP2K1,
AGPS, CPA4, AMIGO2, SLC61A1, IDE, CAMTA1, COPB1, ARID2, SCAP, OVCA2, TBC1D14, SPRED1, DHODH, COG3, HUWE1, MECP2, DESI2, MPHOSPH6, CDC25A, BRD9, IL27RA, USP35, TRNT1, TTC1, METAP2,
TAF3, GEMIN6, ENSA, EXOC5, DUSP14, METTL17, ADO, BFAR, PVR, SIKE1, CHFR, FAM20C, FLYWCH1, ZBTB5, SEPTIN3, ZMYND11, PCF11, GPR161, POLM, LRRC8A, ARF1, THAP4, ZNF789, HMGA2, POLR3E,
DDX19B, FJX1, LIAS, YTHDC1, AP4M1, ZNF528, PITPNB, COA7, TRIM24, CCDC90B, WNT5B, PPP5C, EMC10, CDC42BPA, ABL2, DCTD, SLC25A22, REXO2, ACAA1, HEATR1, MFAP3L, SLC12A5, YWHAH, GYS1, KPTN,
B4GALT1, PATZ1, GTF2H2, SPRYD3, CDK11B, GFOD2, MGRN1, PDCD10, GMNN, YIPF2, SNIP1, SRFBP1, MTMR12, CTSF, KTN1, SBNO2, SNRNP200, RIMKLB, SBDS, ACTR5, HLA-C, EIF3E, SLITRK5, SRSF4, TRAFD1,
EXT1, PLPP1, COX7B, SECISBP2, CDC42SE1, RRM2, FAM168A, CHORDC1, CYCS, TM2D1, STRIP1, PAPSS2, SEC14L2, STMN3, IL32, MAF, RCAN2, SLC30A1, GNGT2, NRIP3, CALM2, MOB3B, KDM4A, MRPS35, TMX2,
SFT2D3, SERPINH1, CDC73, AGO3, HADH, TSKU, SEC16A, DYNC1LI2, ALAD, RWDD1, NPC2, PIGO, TMEM87B, HLA-F, NME7, CCT2, GAK, DNAJC5, ANLN, METTL8, PWWP3A, EIF4G2, SLC7A6, C16orf95, USP30,
TSHZ3, ISCA1, SLTM, COL8A1, ATP5PF, ARMCX2, RFX2, VPS26B, TBCC, ANO6, MAP3K6, LUC7L, TMEM64, CNRIP1, CDC16, CTDSP1, POMGNT2, PFN2, PTPN14, YTHDF2, CIC, DYRK2, VPS41, GOLT1A, COMMD2,
YME1L1, PODNL1, ESPL1, CSGALNACT2, RAD51D, ADPGK, SMIM44, ZNF668, HSPB2, PCDHB11, CDC42EP1, CCDC107, LARP4B, IRF9, MAPK8IP3, GREM1, SIPA1L3, POLR2J3, KIF3B, TGM1, E2F7, DCP2, MMP2, PRKAB2, MEF2D,
S100A10, TSNAX, ETV5, DDX20, SH3BP2, YPEL3, GXYLT1, TUBA1C, RPAIN, USO1, ZNRF2, PRDX1, PMAIP1, EXOC2, PIGC, UAP1, RNF11, RIOX2, CARS2, CSNK1G1, KIF5B, TRAPPC11, STMN1, BEST1, HMMR,
ANXA5, FIZ1, MUL1, BUB1, SYTL2, CAMLG, ENDOD1, FKBP14, GFPT1, TRAPPC6B, NHLRC2, GLIS2, CHKB, PLAT, ZNF200, CORO2A, DICER1, RABL2A, GUF1, SEMA4C, RAB6B, ZHX2, SMAD7, NAPRT, RRAS2,
WASHC1, ABHD8, GNAS, MTUS1, SHISA4, RAC2, BRF2, PPOX, ALYREF, MRPS33, CSNK1G3, KMT2E, TMCC2, TATDN2, RPL21, ZSWIM8, ERV3-1, COX17, AP3S1, TULP4, ZC3H8, MIS12, NMU, CAMSAP1, GATC,
TUBB6, NR4A1, CTNS, RNF31, SFTPA2, NPIPA2, DIAPH1, PWWP2B, UBASH3B, CENPC, SMIM20, ZHX1-C8orf76, MBD1, COASY, TK2, ABCE1, ARIH2, TRAK2, RNF19B, TBC1D1, KDELR2, ZWINT, WDR59, NYNRIN, MTCH1,
UTP6, INVS, SEMA4B, ARHGAP23, ZNF561, ZFYVE21, LIN52, EPHA2, QTRT1, RPL12, PSMC5, BMS1, IGF2BP2, HSPA14, ID3, DCLRE1B, NFX1, GSE1, PRKAR2B, C5orf24, COQ8B, UCP2, RETREG3, CC2D1B, BRAT1,
PRR14L, VSIG10, CIAPIN1, TCERG1, TM9SF1, ZBTB42, ADAT2, XPOT, MOSPD1, CERS2, RNFT1, KIF20B, PDIA4, STARD4, FSD1, RBM15B, PSMF1, RBSN, GAS2L1, BTBD1, TEAD2, SERPINE2, CCNK, PRKCI, WDR1,
ALPL, HINFP, BTBD3, SAMD8, CRELD1, NME1-NME2, RAB11FIP3, DERL2, HOXA10, NRBF2, TPM1, EID2, TAF13, TP53BP1, NUDT11, RTN4R, SMC1A, GNA13, COPS3, PDHA1, TSEN34, SCYL3, CSRNP1, CHCHD4, DIS3L2,
WASHC3, SHLD2, FBXO3, GGA3, FRY, RAB3GAP2, FAM168B, MOSMO, CDC25C, EAF1, CRYGS, APPL2, PIK3R3, HAUS1, BET1, CSE1L, TMEM184C, MAGEC1, EIF2A, RNF138, BCL7B, CDK13, ZNFX1, PHKB, ZNF3,
TMEM184A, MNAT1, TPCN1, COL6A2, ZNF32, CAND1, CDK12, ARHGAP11A, PJA2, TXNL4A, SNUPN, PTAR1, LTV1, SH2B3, EFNB3, NSMAF, RBM15, THEM4, HNRNPD, PRKCH, TFAM, NDUFB3, ARFGEF1, LRTOMT, ZNF146,
HAPLN3, NOL3, POMT1, CDCA4, MOGAT2, CCDC47, P4HA2, CADM1, SNX6, KIAA0586, SND1, TBC1D22B, GLIPR1, ATP11B, PRAME, NCOA5, AP5M1, ZC3H11A, TOR1A, GPBP1, CCT5, RBBP4, PHYKPL, TWSG1, IPO8,
NGDN, ANO2, AUTS2, TBC1D24, LYPLA1, GLRX2, ASIC1, FARS2, KCNH8, RBM3, MNT, SETMAR, SIRT6, C17orf58, SEPTIN2, ITPRIP, KIF15, TRAPPC12, RTN4, MRPL50, NOL6, DYNC1H1, MAPRE1, MEX3C, PPM1M,
PRPS2, SAV1, RRAGC, SBNO1, ZFP91, GLOD4, LIMD2, MSL3, ARPC2, PCID2, IQGAP3, FNBP1L, G2E3, TMEM237, MAGEA6, TJP1, COQ10B, CLDND2, ZFAND5, UBA2, VPS37B, SPINDOC, AATF, KIAA0513, UQCRC2,
ZNF260, YOD1, LRCH4, RPN1, GSDME, STK38L, ABCF2, AEN, CEP152, DDR1, LRRC58, CCDC82, GRAMD4, VPS29, AOX1, SLC37A3, PTGFRN, CRYZ, RAB27A, LBR, TRIM13, ARFGEF2, PTPN12, ELL, NPEPPS,
INSIG1, ELP4, TMEM150A, PGM1, RTCB, LAMP1, RIDA, NOC3L, ANAPC2, CDH4, RPS12, TMEM92, SETD6, HSPA5, DNAJA1, IL4R, FDFT1, ATP8B3, PSMA1, SMG7, EMC3, VSIG2, ACVR2B, DIPK1B, CGNL1,
RAP2A, CABLES2, VIRMA, IFT27, MRPL43, CLTC, KLHL12, RRP8, BEX2, PHYH, CCNG1, ATF7IP2, FAABTP, P4HB, PDZD11, SLC30A5, NEK2, SPAST, MAST2, TOE1, PAX5, LDHD, UCHL5, EIF4B, CDK2,
MAPK8IP1, RC3H2, RARS2, ACSL1, CYFIP1, MEN1, CEP41, NCBP2AS2, NCOA3, NFKBIB, GALT, XAGE5, TMEM37, CCAR1, GANC, CHD9, TLCD4-RWDD3, PIGQ, TRIM58, POLR2K, SH3PXD2A, PINK1, IFI6, TP73, RFC3,
GRB10, ERRFI1, PKD1, SC5D, RASSF2, ETNK2, KIAA0319L, NAA25, HBEGF, MYADM, ZDHHC8, FERMT2, HTD2, TMEM25, TRNP1, NT5DC1, UNK, PPDPF, PCYT1A, TMEM131L, SNRPD3, LIMA1, RPS20, ITGB1BP1, VRK3,
DDB2, PORCN, ATP6V1C2, MANF, AP3S2, THOC3, RABGAP1, IFNAR1, CDC27, TGIF1, HMG20A, ZFAND1, THOC2, ATP5PB

Gene set: BE-27-RQ61_0.1uM
Dose=0.1uM (Novartis)
